# CPC015 A549 24H-selamectin-10.0

Organism: Homo sapiens
Source: Enrichr library LINCS L1000 Chem Pert
Set type: genes differentially expressed after treatment with a drug or compound
Resource: https://clue.io/

Up-regulated or higher (22):
- EN2 (engrailed homeobox 2)
- CLDN7 (claudin 7)
- HEMK1 (HemK methyltransferase 1, mitochondrial release factors N(5)-glutamine)
- ATP2B1 (ATPase plasma membrane Ca2+ transporting 1)
- CYP2J2 (cytochrome P450 family 2 subfamily J member 2)
- TRIM13 (tripartite motif containing 13)
- DAPK1 (death associated protein kinase 1)
- PCM1 (pericentriolar material 1)
- CD40 (CD40 molecule)
- CYP2R1 (cytochrome P450 family 2 subfamily R member 1)
- LMX1B (LIM homeobox transcription factor 1 beta)
- PHKB (phosphorylase kinase regulatory subunit beta)
- ADD3 (adducin 3)
- ADAM10 (ADAM metallopeptidase domain 10)
- GRID2 (glutamate ionotropic receptor delta type subunit 2)
- HTR5A (5-hydroxytryptamine receptor 5A)
- SNCA (synuclein alpha)
- HERC6 (HECT and RLD domain containing E3 ubiquitin protein ligase family member 6)
- ACKR4 (atypical chemokine receptor 4)
- ADCY2 (adenylate cyclase 2)
- ASAP3 (ArfGAP with SH3 domain, ankyrin repeat and PH domain 3)
- CCND1 (cyclin D1)

Down-regulated or lower (56):
GABRG2, DCAKD, FOLH1, GFI1B, C2CD2L, BNC2, EPM2A, STAT5B, OXCT1, BATF, DDX5, DNAJC1, CLTC, DAXX, DSG2, GPX7, APEH, TGFBR2, CALR, DCAF6, ABCC6, HNF4A, CRB1, LAMA3, BAD,
CHIC2, DKC1, CADM4, CLTCL1, CDKL5, EPHA3, ATP8B4, CDC16, CES3, TRAM2, BMAL1, ZNF79, C8A, ADGRE3, SACK1E, ADRA1A, CASKIN2, TOR1A, GPATCH3, CNOT4, IGHM, GUCY1A2, INPP1, MELK, BCAR3,
ATP6V1D, CIAO3, CDC25A, CREBL2, AGL, DFFB
